Organism: Homo sapiens
Source: BioGRID ORCS
Library: GECKO v2 (CRISPRn, knockout, Cas9)
Format: Pool, positive selection
Genes scored: 20703
Analysis: STARS
Hit criterion: Score.3 (FDR) < 0.1
Study: Krall EB (2017), PMID 28145866

Hits (10):
- CIC (capicua transcriptional repressor): STARS Score 12.5
- MNT (MAX network transcriptional repressor): STARS Score 12.1
- PPP4R2 (protein phosphatase 4 regulatory subunit 2): STARS Score 11.7
- CDKN1B (cyclin dependent kinase inhibitor 1B): STARS Score 9.95
- MAPKAPK2 (MAPK activated protein kinase 2): STARS Score 8.39
- GCH1 (GTP cyclohydrolase 1): STARS Score 5.78
- PPP4R3A (protein phosphatase 4 regulatory subunit 3A): STARS Score 5.72
- KEAP1 (kelch like ECH associated protein 1): STARS Score 5.46
- ERF (ETS2 repressor factor): STARS Score 5.32
- KLF6 (KLF transcription factor 6): STARS Score 5.03

Screen: Increased drug resistance in NCI-H1299, Trametinib 1.5 µM
Phenotypic readout: cell proliferation
Cells: NCI-H1299 (Lung Cancer Cell Line)
Setup: Drug Exposure, 21 Days, Trametinib 1.5 µM
Phenotype: response to chemicals
